Genomic Haploinsufficient Suppressor Cux1 GSE92882 1
Homo sapiens, Enrichr library RNAseq Automatic GEO Signatures Human

Study: GSE92882
Set type: genes differentially expressed between conditions of a GEO RNA-seq study

Up-regulated or higher (250):
NPIPB5, STIMATE, TECRP1, TENT5D, ZNF767P, SYNE1, RP11-169L17.3, RP11-507M3.1, CCDC144CP, LY6G6C, BCL11A, LIPE, NNAT, AGAP4, TMEM234, KIAA1210, SDC3, PCDHGA5, RPS6P25, TNC, CFAP107, RP1-130H16.18, ZNF80, CA12, RP11-835E18.4,
NPIPB4, USP32P2, AC006014.8, CLCNKA, TMEM74B, SPATA31H1, AC009120.3, TMPRSS11BNL, JAKMIP2, BEX2, RP11-219A15.1, ZNF610, CTD-3138B18.4, CENATAC, KPNA5, ATXN3L, C5AR1, MAPK15, CCDC144BP, CACNA1B, MEGF6, FAM131C, AC136612.1, RP11-302I18.1, RP11-586D19.1,
USP32P3, STAG3L1, USP32P1, PIGG, ADAM1A, VWFP1, TMPRSS9, NPIPA7, COQ10B, SDHAP1, LRRC27, PABPC1P11, TNFRSF13C, SLFNL1, RP4-669L17.8, GRHL1, CDKN1A, TOB2, KIFC2, FIBCD1, AC009299.4, CCDC144A, NAGK, ALOX12P2, RP11-231C14.4,
STK32A, ANKFN1, MOBP, CATSPER2, STAC2, C1orf21, EFNA5, HERC2P9, RP11-108K14.8, CLEC18C, C2orf81, C1QTNF3-AMACR, TCTN2, PLIN5, FAM106A, FREM2, BCL2L15, HNRNPA1P35, RP11-38O23.4, KIRREL3, WFDC1, BTBD19, INGX, ZNF418, MYH15,
KCNE1, ISY1-RAB43, NEB, HMGN2P6, LRRC56, IL2RB, SAXO5, FOXA1, INSRR, PCDH11X, NLRP11, RP11-392E22.9, NOS2P3, MYO18B, IL20RB, SRL, KCNMB3P1, IL17RE, KCNJ6, S100A6, PRKXP1, DCDC2B, HTR1D, IGF2BP3, ACTBP11,
LIMS3, TMEM163, NRBP2, PLXNA3, DTWD2, LRRC17, TRPV6, NPIPB9, MEIS3, MTERF4, SGCG, CTD-2132N18.3, FAM229A, RP11-98J23.1, ZNF155, KLHDC7B, AP000347.4, NFASC, CXCR5, SMG1P6, GTF2IP14, CCDC146, FAR2P2, FCHSD2, ADAM28,
RABL2B, GRIPAP1, MAGEA5P, RP13-685P2.7, FER1L5, RAB1A, RP11-570L14.1, RBM5, EGFL8, LAX1, MRFAP1, CCDC80, OTOA, ARHGAP35, MASP1, KLHL29, ANKRD62P1, MTX1LP, MLXIPL, AP005901.1, RP11-512F24.1, NPHS1, BMP10, AC004893.10, PKHD1L1,
MYT1, TMX2P1, TRIM72, XXBAC-B562F10.11, NEBL, HLA-DOA, MYOM2, APOF, ABCA9, GRAP2, OGT, LY6G5B, JAKMIP3, SLA2, LAMP3, SERPINC1, CSNK1G1, ZSWIM3, PAEP, PHF2P2, TM4SF19-DYNLT2B, RP11-111F5.2, CUX1, C6orf163, RP11-141C7.3,
HMGB1P5, CADM4, SYT17, PRG2, NPDC1, MYO5C, RP5-961K14.2, MTX3, SIPA1L2, C20orf144, SIRAL2, FPGT-TNNI3K, PHACTR3, MICALL2, PABPC1L, C22orf23, GGT6, RP11-644F5.10, BMS1P3, RP3-370M22.8, LILRB5, ATF5, HLA-DOB, ABCB5, C5AR2,
GRIA4, SRP68P3, AGAP10P, EMCN, AC019097.7, C8orf44-SGK3, DOC2A, SUMO4, RP11-229P13.2, MICALL1, RP11-823P9.3, PLAC8, CICP14, CTLA4, PTPRH, CRYGS, CTSLP2, PCDHB1, ZNF483, RP11-744K17.8, PAPPA2, NFIB, KIAA2012, BBX, RABL2A

Down-regulated or lower (250):
IKBKE, DESI2, PELO, NDUFAF3, CST3, PPIAL4C, PPP2R5A, SMARCA1, ALDH9A1, SHB, SHISA8, KCTD9, ZCCHC24, ZNF569, ZNF185, LRRC20, GLUD1, AC073063.10, TMEFF1, USP8, RALGPS2, ABHD2, C9orf72, IARS2, CCDC6,
POM121B, ZCCHC2, MCU, AP2B1, HNRNPA1P4, NUDT15, TREX2, LIPT1, DDX54, PRH1, PMPCAP1, AC241585.1, ALDH5A1, IL17D, GPN3, LIN7C, KLHL15, RPS6KB1, ATPAF1, DDI2, ARL2, RRM2B, GNB4, ACBD5, SKP1P1,
TMEM38B, SUCLG2, TTC41P, TMEM102, EVI5, RP11-80H18.3, WAS, AGL, DISC1, RPS7P4, HMGN5, SNAPC2, PLAAT1, DIXDC1, CH17-264B6.4, EEF1A1P24, SNTA1, VAMP3, APOBEC3C, KBTBD6, DNAJA2, MYCBP2, PPP1R3D, CDC14A, KIF21A,
ZFP64, MDK, PGAM1, PRSS57, SGO1, TAF10, SPR, ZNF8-ERVK3-1, FBXL17, SHCBP1, RHOV, PANK3, GALK1, CYP2C18, PEX5, ARPP19, PPP1R12A, FEM1C, RPL23AP84, ACSL4, SOX5, TBX18, GTF2A1, GSTM1, DPH6,
KDM1B, OPA1, DCXR, RP11-38C17.1, RDM1, DR1, ALDH18A1, CEP55, TAS1R3, ZNF317, PM20D2, BBIP1, DUX4L37, ZNF689, SMS, KDF1, VDAC1, CEBPA, DCBLD2, AP3B1, MCUR1, HSFX2, DCTN4, CDK14, PTGES3,
PMS2P1, RP4-569D19.5, STT3B, CDC20, LILRA5, RP11-343B5.1, SCAMP1, MED1, GCHFR, LYPLA1, OTUD4, RP11-111K18.1, UBL7, SLC48A1, RP11-45M22.4, AMACR, PREB, TPK1, FRG1JP, LRRC37A11P, PDE3B, EFR3A, MGST1, TUBBP10, DOCK7,
AURKA, FOXD1, ZNF680, SYS1-DBNDD2, PDF, USP14, RPL4P6, CUL3, MAN2A1, POU3F2, SIX4, ARRDC3, TLDC2, PTP4A1, TSPAN12, DDHD2, INTS4P2, NAA60, CARNMT1, CT47A7, BCAR1, TSSK1A, LRRC58, LEPROTL1, TNFRSF1B,
NRAS, TEAD4, PGM2L1, ZNHIT2, CDKN2C, APBB1IP, EGLN3, FAM27B, SMG7, AC234582.1, NTS, BLTP3B, KIAA0040, AKIP1, TRAPPC2, MIF, SLC43A2, AL513412.1, CHEK1, OXCT1, SCML2, PKIB, CHML, RBP4, PNP,
SLC25A30, TMEM245, B3GNT6, BCKDHA, CSNK2A1, NUS1P2, DCAF12, UQCC3, KCTD12, C5orf34, PPP1R14A, RPL5P9, DCAF17, SLC4A7, BUB1, CD2AP, ZNF223, PRRC2C, PDLIM5, PPP6C, PRDM4, MLEC, H3C4, WWP1, ZBTB11,
EEA1, SLC67A2, CYGB, GOLGA6L10, CPNE3, ALX4, ANKRD17, AC092155.1, MRPL34, DCK, RP11-187C18.3, HSPB1P1, RP11-383G6.4, RANP1, DEPDC1, WRNIP1, ZDHHC2, LIMK2, CCNHP1, RNF103-CHMP3, ZNF675, HPRT1, RP11-51F16.8, PLS1, RUMY2
